Gene set: Pan-Cancer Plane Program Pathogenesis GSE162215 1
Species: Homo sapiens
Database: Enrichr library RNAseq Automatic GEO Signatures Human
Study: GSE162215
Set type: genes differentially expressed between conditions of a GEO RNA-seq study

Up-regulated or higher (250):
AAAS, ABCB10, ABCB6, AC010970.2, AC090094.1, AC093616.4, ACOX2, AKR1B1, AMOTL2, ANLN, AP2B1, ARHGAP11A, ATAD2, ATAD5, ATP2B4, ATP5MC3, AURKA, B4GALT6, BAG2, BLM, BUB1, BUB1B, CACYBP, CBFB, CCDC50,
CCL2, CCL20, CCNA2, CCNB1, CCND1, CCND3, CCNG1, CDC20, CDC25B, CDC25C, CDC6, CDCA4, CDK1, CDK2, CDKL5, CDT1, CHAMP1, CKAP2, CKB, CKS1B, CLN6, CMTM4, CNTN1, COTL1, CREG1,
CS, CSF1, CSTB, CTD-3074O7.11, CTDNEP1, CXCL8, CYP4F11, CYP4F22, DDIAS, DEPDC1B, DHFR, DHRS4L1, DHX29, DLGAP5, DNMT1, DTL, DUSP5, ELOVL5, ENAH, ENO1, EPG5, EPHX1, ERG28, ESPL1, EXO1,
F2RL2, FAF2, FANCG, FOXM1, FOXRED2, FSAF1, FUNDC2, G6PC3, G6PD, GALNT2, GCH1, GGA3, GINS2, GLA, GLO1, GPAT3, GPRC5B, GSR, H1-2, H1-3, H1-4, H2AC11, H2AC12, H2AC13, H2AC14,
H2AC16, H2AC17, H2AC20, H2AC4, H2AX, H2BC10, H2BC12, H2BC13, H2BC15, H2BC17, H2BC18, H2BC3, H2BC6, H3C1, H3C11, H3C12, H3C13, H3C14, H3C15, H3C3, H4C1, H4C11, H4C14, H4C16, H4C4,
HELLS, HMGA1, HMGB3, HMMR, HNRNPUL1, HS6ST1, HSP90AA1, HSPE1, INCENP, KIF20A, KIF22, KPNA2, LBP, LDHB, LGALS1, LIG1, LMTK2, MAN1A2, MBD4, MCM10, MCM2, MCM3, MCM4, MCM5, MCM6,
MCM7, MEAF6, MICB, MORF4L1, MRPL18, MSH5-SAPCD1, MYBL2, NCAPD3, NCOA4, NEIL3, NFKB2, NME1, NNMT, NOTCH3, NPTX1, NQO1, NUSAP1, NXN, OGDHL, OSBPL8, PAF1, PCLAF, PGM1, PLK1, PMF1,
POLA1, POLD2, POLD3, POLR2L, POMP, PPP2R1A, PRDX1, PRELID1, PSEN1, PSMD10, PTBP1, PTTG1, QDPR, RACGAP1, RAD18, RP11-134F2.8, RP11-466H18.1, RP11-500M8.7, RP11-529K1.3, RPA1, RPF2, RTN3, SCPEP1, SEPTIN10, SERBP1,
SFN, SHMT1, SHMT2, SIKE1, SMC2, SPCS2P4, SPP1, SQSTM1, SRXN1, STIP1, SUSD2, SUV39H1, TALDO1, TCF19, TCOF1, TECR, TFPI2, TICRR, TIMELESS, TK1, TMED4, TMEM263, TOP2A, TPX2, TRIAP1,
TRIM16L, TTK, TUBA1B, TUBA4A, TUBB, TUBB4B, TUBG1, TXN, TXNDC12, TXNRD1, UBASH3B, UBE2C, UBE2I, UBE2J1, UHRF1, UNKL, UQCRH, USP28, VMA21, WNT7B, YBX1, ZBTB41, ZC3H12A, ZDHHC12, ZXDB

Down-regulated or lower (250):
DYNC1I1 KRT12 TMEM47 PACC1 CD164 TBC1D30 MGAT5B COL1A1 NFATC4 IRAK4 SLCO2B1 GK5 MKRN5P PPP6R2 SLC39A5 GUCY2C R3HCC1L SMIM31 CASP4 PTBP2 DLG3 BCRP3 MICAL2 SEMA3D TTLL6
ABCA9 H4C15 PLPPR1 NIPAL4 SMG5 DDIT3 IL1R1 CDKN2AIP UPF2 CFAP91 SULT1E1 DENND5A RELCH HLA-J SH3BGRL2 CH17-5A7.1 PRX CEMIP RP11-574M7.1 CES5AP1 SRRM1P3 C2orf72 LRRC37A4P CD53 BP-21201H5.1
KCNE3 SFT2D3 AKR1B10P2 UGT1A1 GPR27 LTBP1 ARHGEF25 TRIM6-TRIM34 FAM135B LPAR2 C1QTNF7 ETS2 OR2B2 NPIPB9 PCLO GANAB IFT20 FGF11 NFKBIB NPIPA7 SESTD1 TIMP3 RP11-1212A22.4 PCDHA7 LDB3
ERMAP OR11N1P RP11-958N24.2 FMO5 BBS4 ARHGAP19-SLIT1 SEMA3B SLCO1B1 CH17-431G21.1 LYRM9 PARP6 CHN1 RPL23AP35 IVD ANK2 NMNAT2 ZMYND10 CYP3A5 SMOX AC026348.1 KCNS2 PCDHA11 HECW2 PYURF PCDHGA2
UFM1 ITGB8 UGT2B10 TMC7 DDI2 PLXNC1 CXXC4 PELI1 HOXC5 TC2N LGSN ARHGEF9 ALMS1P1 SMG1P4 PCK1 UHRF2P1 COBLL1 KALRN SLC2A13 TRPM6 TXNIP CHN2 SEC16B GREB1L ELFN2
FSIP2 TCTA MAP3K7CL SSPOP PSG8 PCNX3 ATOSA CFAP47 RWDD2B FAM227A FAM13B TMEM45A CASD1 CH17-472G23.2 AC007742.3 SLC6A15 PCDHGA6 COG3 BLNK EDN3 HS3ST3B1 ZSCAN29 RPS6KA6 FOXH1 AC240274.1
BBS1 KRT20 CDH17 SNHG32 LCOR ZDHHC8BP CORO2A KAZALD1 CACNB4 PCDHGA9 TRPC1 RP4-800G7.2 SLC13A2 SLC22A3 AC138969.4 WSB1 STX12 MYO5C NBPF14 CHST3 TPM4 DNAH7 TMEM38B PRSS3 PCDHA10
TRIM2 ZDHHC11 SRD5A1 AP5Z1 EEF1AKMT3 PTPRK DIP2C ROCK1P1 ATF4 FCGBP POMT2 PCDHA6 TSR2 ALDH1L2 RASSF1 LDLRAD1 MDGA1 RHOU PHYHIP DNAJB3P RPL23AP64 CEACAM19 SLC6A16 PKD1P5 ELOCP26
SCN8A HRH2 GOSR2 MESD RNF208 RP4-730K3.3 UPF1 TRIM31 RP11-472I20.5 LRRC73 RP11-927P21.5 ZNF214 MGAM NBDY AGO4 BAG1 RGCC CLDN7 CMTM2 KCNJ6 DGKD PKD1P1 MPPE1 TMEM26 SLC25A20
SEMA4G UGT1A6 FKBP14 GALNT11 DNAH3 CDK19 PBLD VWFP1 RAB39B PCSK5 PCDHGB5 CFAP57 KLHDC10 G3BP2 PPP1R9A PTPN21 CPSF1P1 KSR2 TRIQK ENTPD5 UNC13B QPCT ZNF391 TMEM41B THBD
